Organism: Homo sapiens
Source: Harmonizome dataset Carcinogenome Chemical Perturbation Carcinogenicity Signatures
Set type: small molecule perturbation
Association: gene-small molecule perturbation associations by differential expression of gene following small molecule perturbation
Measurement: gene expression by L1000 assay

Increased expression (12):
PACSIN3, MAST2, BEX3, PYCR1, TSPAN8, TWNK, SLC29A2, MTARC1, CDK19, CDK2AP1, USP9X, PALS2

Decreased expression (47):
- S100A8 (S100 calcium binding protein A8)
- OAT (ornithine aminotransferase)
- YME1L1 (YME1 like 1 ATPase)
- AKR7A3 (aldo-keto reductase family 7 member A3)
- UFM1 (ubiquitin fold modifier 1)
- AKR7A2 (aldo-keto reductase family 7 member A2)
- ATP11B (ATPase phospholipid transporting 11B (putative))
- VDAC1 (voltage dependent anion channel 1)
- LDHD (lactate dehydrogenase D)
- ATP6V0D1 (ATPase H+ transporting V0 subunit d1)
- TXNDC9 (thioredoxin domain containing 9)
- POLR2J3 (RNA polymerase II subunit J3)
- LSM8 (LSM8 homolog, U6 small nuclear RNA associated)
- BIN3 (bridging integrator 3)
- ARF5 (ARF GTPase 5)
- CNNM3 (cyclin and CBS domain divalent metal cation transport mediator 3)
- ABI1 (abl interactor 1)
- ARMC1 (armadillo repeat containing 1)
- HPRT1 (hypoxanthine phosphoribosyltransferase 1)
- IARS2 (isoleucyl-tRNA synthetase 2, mitochondrial)
- GDI2 (GDP dissociation inhibitor 2)
- BAX (BCL2 associated X, apoptosis regulator)
- RIOK3 (RIO kinase 3)
- TMEM131 (transmembrane protein 131)
- KCNJ6 (potassium inwardly rectifying channel subfamily J member 6)
- ZNF212 (zinc finger protein 212)
- STARD7 (StAR related lipid transfer domain containing 7)
- ZC3H15 (zinc finger CCCH-type containing 15)
- PSMC2 (proteasome 26S subunit, ATPase 2)
- ACO2 (aconitase 2)
- SH2D2A (SH2 domain containing 2A)
- ANKRD26 (ankyrin repeat domain 26)
- KRT33B (keratin 33B)
- MED4 (mediator complex subunit 4)
- ACTR1B (actin related protein 1B)
- PRKRIP1 (PRKR interacting protein 1)
- ATP5MC3 (ATP synthase membrane subunit c locus 3)
- RGPD2 (RANBP2 like and GRIP domain containing 2)
- ATP6V1F (ATPase H+ transporting V1 subunit F)
- RBM28 (RNA binding motif protein 28)
- PDCL3 (phosducin like 3)
- RINT1 (RAD50 interactor 1)
- SCFD1 (sec1 family domain containing 1)
- CLUH (CLUH binding protein of NUMT mRNA)
- CTNNBIP1 (catenin beta interacting protein 1)
- PRKAB1 (protein kinase AMP-activated non-catalytic subunit beta 1)
- DUSP5 (dual specificity phosphatase 5)

Gene list: CRCGN015_MCF10A_48H:P09
4-aminodiphenyl 11.12 um perturbation at 48 h in MCF10A (Carcinogenome)
